# GSE153222 FatDiet 20Wks Mm Liver

Organism: Homo sapiens
Source: Enrichr library Diabetes Perturbations GEO 2022
Set type: genes differentially expressed in disease samples or models against controls
Resource: https://appyters.maayanlab.cloud/#/Gene_Expression_T2D_Signatures

Up-regulated or higher (151):
ACMSD, ACSL6, ADGRF1, ADGRF2P, ALPI, AMPD1, ATP4A, AVIL, AVPR1A, B3GNT4, BARX2, C1QL4, CADM4, CAMK1D, CAMK4, CAV1, CCDC69, CCL28, CD96, CDH9, CDKN2B, CENPM, CHIC1, CHRNA4, CHRNA5,
CIB3, CLIC3, CNTD1, COL20A1, COL25A1, COLGALT2, COLQ, CPB1, CRHR2, CXCL13, CYBRD1, CYP26A1, CYP26C1, CYP7A1, DHCR7, DMRTA2, DNASE1L2, DND1, DRAXIN, ESPNL, FAM221A, FASN, FDPS, FEZ1, FMR1NB,
FNDC1, FOXO6, GABRQ, GABRR2, GATA3, GCM1, GEMIN4, GNG7, GRM8, GSTA2, HAMP, HCRTR2, HOXC5, HSBP1L1, HSF5, HTRA4, IDI1, IGFBP2, IGSF21, IL12RB1, INSIG1, IRX1, ISM2, KLHDC9, KRT14,
KRT20, LCN12, LCN8, LRRC63, LRRC66, LRTM1, LTC4S, LYZL6, MEOX2, MMP21, MMRN1, MOXD1, MS4A5, MSMO1, MUC13, MVD, MYH7, NEB, NHERF4, NOXRED1, NPAS2, NPAS4, NR1D1, NRN1L, NSDHL,
PCSK9, PDZK1IP1, PGPEP1L, PNPLA3, POPDC3, PRAP1, PRSS50, PTGDS, PTPRH, RAB3B, RAET1E, RANBP3L, RBP2, RD3, RDH11, REC8, RGSL1, RPL39L, SAP25, SCGB3A1, SCIN, SERPINE2, SGSM1, SH2D5, SIX6,
SLC13A2, SLC27A6, SLC35F1, SLC39A2, SLC43A1, SLC9A2, SMIM22, SORCS1, SPATA33, SQLE, SRGAP3, TAS1R1, TAS1R2, TFAP2C, TFF3, TM7SF2, TMEFF2, TMPRSS15, TPTE, TRPV6, UBE2QL1, UGT1A10, UGT1A5, VIL1, XIRP1,
ZG16

Down-regulated or lower (189):
ATP13A5, CLEC4E, TREM1, ABCD2, CELSR3, THBS1, GDF15, SULT6B1, PTPRN2, COX6A2, SYTL3, EGR1, TUBB2B, LY6D, LCN2, CCDC120, SPINK1, GIPC2, LTF, A4GNT, CHST11, MS4A4A, SERPINE1, NOS2, CXCL2,
HAO2, CTLA4, LRRC14B, FOSB, AREG, GRIN2C, UCP3, LGALS3, ITGAX, LIF, APOA4, ADGRV1, IL12B, CCL7, GRIN3B, MCEMP1, DUSP2, CTSE, CHAC1, APLNR, CIDEA, MPO, LGALS1, CLSTN3, GPR176,
VLDLR, CCR1, FUT1, SDCBP2, CH25H, RSPH4A, STARD6, TMEM139, VSIG8, NTF3, IL1R2, PLCH1, VNN1, GDAP1L1, SEMA5B, OTOP1, SCN4B, TNC, NME5, BTG2, DUSP8, CFD, NTRK2, ATF3, STAG3,
CCL22, UAP1L1, NECTIN4, SERPINA7, CCL2, ACOT2, ACOD1, ANXA2, EGR2, ADAM8, CORO6, IER3, GADD45A, FABP4, SPTLC3, PDK4, FABP3, VPREB3, TM4SF20, ENC1, TIMP1, PSAT1, MRGPRG, HK2, TTC39A,
MMP8, CFAP69, MMP13, PACRG, CGREF1, S100A11, MAB21L3, CLEC7A, MYBL1, DPEP2, SHC2, GABRD, RBM24, PNLDC1, APLN, TRIM29, GLI1, RAD51B, GPC1, CD36, AMN, PLIN4, FLRT3, HR, PTGS2,
AQP7, SACK1A, RGS1, RUFY4, SCTR, UBD, TLR2, C2CD4C, THEMIS, A2M, SPRR1A, GPRC5B, KBTBD11, JUN, MOGAT1, ABCC12, CCL4, BMP8B, MTHFD1L, CLEC4D, CORIN, TLR9, RGMA, CNTNAP1, FOS,
MMP12, CD14, LHX5, CD63, FGF23, DUOXA2, ASPRV1, STEAP4, CCL8, KLF6, CDKN1A, SLC16A13, USP43, LRP8, NRG1, GAL3ST1, STC1, SYBU, PRRG4, CIDEC, FA2H, SELE, MAS1, MAK, NR4A3,
PPARG, IL1RN, TMEM45B, DCTD, GPNMB, PTCH2, ADAMTS4, HCAR2, SLC35F2, LDB3, TTC9, FGF21, SCNN1G, OSBPL3

Study: GSE153222
